Organism: Homo sapiens
Source: Harmonizome dataset LINCS L1000 CMAP CRISPR Knockout Consensus Signatures
Set type: gene perturbation
Association: gene-gene associations by differential expression of gene A following perturbation of gene B
Measurement: gene expression by L1000 assay

Increased expression (249):
S100A8, GLOD4, LTF, S100A9, TACSTD2, CDH3, CSTA, ALOX5, RPS4Y1, S100A12, CXCL13, SELL, SERPINB9, PUF60, LGALS13, MRPS16, KRT7, MAGEA3, CTSH, TARP, KYNU, SNCA, CYBB, MNDA, RARRES1,
LCN2, VCAN, TNFAIP2, CSGALNACT1, MPO, S100A7, LBH, ACP3, MSMB, LY75, CCL18, SLC15A2, CCR2, CSRP3, PCP4, GALNT7, MZB1, SLPI, SCEL, PLBD1, HOPX, CD38, PAK1, NCF2, ALOX5AP,
AIF1, CXCL9, PSAP, CYP4B1, COCH, QPCT, POU2AF1, ALCAM, RNASE2, RAD23B, TYRP1, C1orf115, HPGD, STEAP1, GJA1, GPD1L, NRN1, FCN1, JCHAIN, KCNN2, LCK, SLC1A1, LY6D, GZMK, PRAME,
SLC4A1, CLEC11A, HCLS1, ELANE, HSD11B1, CTSS, ITGAM, AQP3, TRIM16, BLVRB, NIBAN1, MYB, MS4A6A, APOC1, MARCHF8, CD59, NPC2, S100P, RNASE6, TGM2, BIK, PGD, HACD1, TADA2A, RNF144A,
BCHE, APOBEC3B, MS4A3, XK, HBD, MMP12, LST1, KRT13, CD200, ZNF185, PCTP, UBE2D1, GIMAP4, KCNMB1, SMCO4, IRS2, DMXL2, DEFB1, FHIT, IGSF6, LY96, NXN, SORD, CST6, FCER1G,
ITK, MS4A1, ALDH2, DRC9, IL2RB, RNF167, ADA, HLA-DQA1, LEPR, S100A2, TRIB2, CTSB, SCNN1A, ELOVL5, GZMA, AHSP, FCER1A, FYB1, PRPF4, BST1, MT1X, PPM1H, C5AR1, ALAS2, TNFSF10,
MPP1, PRTN3, PLGRKT, FXYD3, SRGN, ADO, NTS, TTC19, DMXL1, TMEM106B, GPRC5A, KRT15, PPID, MARCO, SINHCAF, FOSL2, NKG7, TNFAIP8, FCGR2B, PBX1, ALDH3A1, DPYD, ANO10, RBKS, KRT6A,
MS4A4A, EREG, CD86, PRF1, NAMPT, PRKCB, PEA15, CAV2, COL4A5, NIPSNAP2, SPRR1B, ALG6, SVIL, ARRB2, ALAD, CD52, MSMO1, MSRB2, ALDH3A2, MYCL, CELF2, FKBP11, TFB2M, SERPINB4, SLC25A11,
RAB38, CD2, ETNK1, ELF3, RIOK3, CRK, LRIF1, SLC39A4, FECH, TM6SF1, IDH1, IL7R, FPR1, MRM3, IL2RG, ATP5MJ, SLC25A14, RER1, TMPRSS2, ARL4A, GLUD1, SMC2, ANXA6, MAL, NUP58,
GNPTAB, CFLAR, SYNGR3, CD53, ANXA1, AGA, CCL5, LEF1, TSPYL5, PMEL, ENTPD1, ST6GAL1, EIF5A, STAT4, TNFAIP3, CD3E, H2AC25, LINC00339, OPN3, AKAP7, CADPS2, TNFSF13, KPNA4, NEFH

Decreased expression (250):
CXCL14, PTK2, RGS5, MBD1, TIMP3, IFIT1, SPINK1, CPE, RHOBTB3, GAPDH, MGLL, NFATC3, MAP7, ISG15, LGALS4, ACKR3, ENPP1, DYNLL1, GPC3, CADM1, CHEK2, MTUS1, SDC2, MX1, AUTS2,
PLA2G2A, MECOM, IL17RB, MMP3, ELN, INSM1, LY6E, MEN1, SCGB2A1, SCGN, IFI6, COMP, HOXC10, BEX1, COL2A1, L1CAM, OLFM1, TENT5A, SERPINA5, BMP2, SCGB1D2, SCRG1, ASS1, PDGFD, THBS4,
IGFBP5, CDH11, IFI27, AMDHD2, PAPSS2, TMEM176B, IFI44L, COL9A3, SCD5, REEP1, MMP1, RSAD2, AGAP1, NDRG1, CGA, PEG10, LAMB1, RTN2, TNFAIP6, OASL, POLR2D, PCSK1, CACNA2D2, SYBU, RBM34,
SPINK4, STK10, COL16A1, FOXF1, PLXNA2, FRZB, ZC3HAV1, CAPN15, PENK, TUBB2B, JAM2, MATN2, CNOT4, TPBG, PDZD2, MBL2, SLIT1, OPHN1, PCOLCE, ZNF395, PLEKHM1, XIC, RCAN2, DYNC1LI2, TMEM176A,
OAS3, CLCA1, CYP2J2, C14orf132, PKP2, SERPINA6, BCAT2, ABCB1, CLEC2B, PHIP, AGT, MX2, GALNT6, SH3BGRL3, SLCO4A1, GATA6, SLC26A2, APOA1, TOB1, SOWAHC, THBS1, IFI44, SWAP70, IL6, SPATS2L,
CHGB, PDGFRL, MXRA8, SERPINA1, TENM3, SMARCB1, SV2C, ITIH5, SLIT2, MFAP4, PRB1, LPCAT1, STMN2, VIL1, ACAA2, TPPP3, DDX39A, CTSD, SOBP, MFAP2, PRODH, HOXD1, KLF9, HOXC4, COBLL1,
GSTM3, CBX1, SNX7, FGFR1, ASPA, LGALS3BP, CDK18, NFASC, TFPI2, C3, GSTA1, SLC75A1, ADCY1, PCK1, FABP1, TTR, DDR2, PAX6, IL1R1, REG3A, RET, KHDRBS3, DAB2, ADIRF, GOLGA8H,
MUC2, PPP1R1A, PPP2R2B, SUV39H1, IFIT3, IFRD2, ARTN, CA12, ASCL1, EPHB2, SEPTIN10, LOX, SLC38A1, HMGN3, ADCY9, SOX9, PPP1R3C, TNPO2, ELOB, TENT4A, PLXNA1, ANGPT1, NEFM, PBK, ST3GAL1,
DOK5, DDC, TULP3, ATP2B2, LEFTY1, ANGPTL4, CNOT7, SCGB2A2, TCTN2, DUSP1, MED1, PLEC, FXYD1, PLS3, SOD3, FMOD, TNNI2, BRD4, SYNDIG1, PA2G4, EIF3E, TGFBR3, NAT1, CALD1, SDC4,
CHRNA3, HSD17B2, HMGCS2, ACAN, BTF3P11, PNN, RGS16, NGF, PRR4, IGFBP6, DEFA5, RNASE1, ZG16, PRB4, ECM1, JAM3, FBXO2, HSD11B2, ITGA6, LRRC17, AOC1, AKR1C1, CYP3A5, HOXC6, FST

Set: SKIL
SKI-like proto-oncogene. The protein encoded by this gene is a component of the SMAD pathway, which regulates cell growth and differentiation through transforming growth factor-beta (TGFB). In the absence of ligand, the encoded protein binds to the promoter region of TGFB-responsive genes and recruits a nuclear repressor complex. TGFB signaling causes SMAD3 to enter the nucleus and degrade this protein, allowing these genes to be activated. Four transcript variants encoding three different isoforms have been found for this gene. [provided by RefSeq, Oct 2011] (NCBI Entrez Gene Database, 6498)
Link: https://ncbi.nlm.nih.gov/gene/6498
